# BA-90-AA10_0.1uM

Organism: Homo sapiens
Source: Harmonizome dataset NIBR DRUG-seq U2OS MoA Box Gene Expression Profiles
Set type: drug perturbation
Association: gene-drug perturbation associations by differential expression of gene following drug perturbation
Measurement: gene expression by RNA-seq

Dose=0.1uM, S-[(7R,10R,13S,17R)-10,13-dimethyl-3,5'-dioxospiro[2,6,7,8,9,11,12,14,15,16-decahydro-1H-cyclopenta[a]phenanthrene-17,2'-oxolane]-7-yl] ethanethioate (Novartis, 10477021)

Increased expression (26):
PGP, VAPA, TNNT1, GNAS, PCBP2, SAFB2, COPZ1, PRRX2, MAPK12, MRPL37, CD300LB, ABHD14B, PPDPF, CDC20, SF3B6, MORF4L2, MYL6, LGALS3BP, RPS9, HSPB1, NT5C3B, CENPB, RHOG, THEM6, RPL23,
RAB40C

Decreased expression (19):
RCAN2, RPS12, TFDP1, LRRC42, PFN2, ZFP64, PDHB, SACS, MRFAP1L1, EMB, MRPL16, NSF, COX7A2, PSMD2, SRSF4, DROSHA, COX19, GRHPR, ZFP41

Link: https://pubchem.ncbi.nlm.nih.gov/compound/10477021
